Set: PPIF
Species: Homo sapiens
Database: Harmonizome dataset LINCS L1000 CMAP CRISPR Knockout Consensus Signatures
Description: peptidylprolyl isomerase F. The protein encoded by this gene is a member of the peptidyl-prolyl cis-trans isomerase (PPIase) family. PPIases catalyze the cis-trans isomerization of proline imidic peptide bonds in oligopeptides and accelerate the folding of proteins. This protein is part of the mitochondrial permeability transition pore in the inner mitochondrial membrane. Activation of this pore is thought to be involved in the induction of apoptotic and necrotic cell death. [provided by RefSeq, Jul 2008] (NCBI Entrez Gene Database, 10105)
Link: https://ncbi.nlm.nih.gov/gene/10105
Set type: gene perturbation
Association: gene-gene associations by differential expression of gene A following perturbation of gene B
Measurement: gene expression by L1000 assay

Increased expression (250):
TXNDC9, LSM5, SERPINE2, AMIGO2, PLN, JCHAIN, TFPI2, BASP1, IFITM1, LYZ, PDLIM3, THBS1, PCNA, SLC44A4, CCL5, TMEM158, CXCL9, CPA3, PDZK1IP1, SLC6A8, EIF5A, NNMT, NME4, LST1, IL7R,
IFRD2, PRKACB, AMH, CXCL14, DACH1, RGS10, NETO2, PRG2, PKM, TPM2, MAP7, DES, ABCC4, ACTN1, P4HB, SLC3A1, VCAM1, IDO1, VBP1, DEGS1, SRGN, DNAJA3, COL4A5, SDC1, FST,
TSPYL5, KIF20A, OLFM4, DMBT1, OGDH, GALNT6, PCLAF, MAP3K5, CD48, TGFB1, CCR2, CEP15, PLAAT4, CASP1, BIRC5, LAPTM4B, NIBAN1, FASN, MSRB2, SEC61G, ACP5, C1QTNF3, CYBB, NXN, FCER1A,
CRYM, DCXR, KCNJ15, GZMK, HBD, CD2, TARP, LGALS13, CST7, MMP7, SLC47A1, CLC, STK10, CRIP2, ACP3, SH3BGRL, NBL1, SRM, SPOCK1, RANBP1, HMGB3, MCM6, DSE, SNRPG, SLC37A4,
COL4A6, TIMM9, DLGAP5, NUSAP1, HPRT1, PDLIM7, SNRNP25, EMP3, NRGN, SLC2A4RG, MGAM, AGTR1, BNIP3, PHTF2, SLC22A4, KLRB1, FAM162A, NSDHL, LMNB2, HCP5, TSPOAP1, NKG7, HLA-DQA1, PRKAR2B, COXFA4,
PAK1, CCR5, POLD2, IDH2, TMEM63A, SLC17A3, TK1, CFB, GPRC5C, MZT2A, GREM1, CTPS1, SIVA1, UBR7, LTB, GMPR, ITGAE, TRIM14, PCP4, AKR7A3, CNN1, TCEAL1, PDGFC, AK4, CXCL11,
SORBS1, TMEM106C, PPP2R3A, CCND2, H2AZ2, DUSP3, AXL, SLC39A8, HYOU1, GANAB, DKK3, CCNB2, SHMT1, ALOX5, POMZP3, EPHB2, NTS, PPP1R1A, POLE3, MPHOSPH8, TSPAN4, MS4A3, CAMP, ACE2, MTHFD1,
PYGB, SLCO3A1, FOXM1, RWDD1, MCUB, SSX2IP, IFI6, FBP1, HOXB2, TCN1, ASF1B, PSMA2, LY6E, P3H4, SMTN, SLC4A4, AURKA, RAB32, THOC7, FEN1, OSBPL10, EOGT, RTN2, PRDX2, PRPF4,
UCHL3, CHN2, CASP10, PPP3CB, KLK3, ACTR3, CETN2, NQO2, SRC, THNSL2, NVL, AHSP, ALG5, CMPK1, PDE4D, SEMA3C, TGFB1I1, TTC38, IFITM2, LMNB1, TIMP1, AKR7A2, TEX30, SSR4, NEFH,
COX7B, FXYD2, GNAO1, PRC1, EIF3B, CNNM3, TEAD4, FARP1, SUB1, ARFGAP3, CPB1, CD300A, CENPB, UBE2C, WT1, COL10A1, TRMT2B, PTPA, PDE4A, BET1, AMACR, GUSB, TM7SF2, MRPL20, SLIRP

Decreased expression (249):
MAGEA3, EMP1, MAGEA12, DSP, STC2, ATF3, PEG3, HMGCS1, TCTA, NRN1, PTN, CD99, DRC9, TUBB2B, EGR1, SERINC5, RGCC, LEF1, TFRC, KLF4, PMAIP1, IGF2BP3, ASS1, GADD45A, KRT19,
SERTAD2, MSX1, MAGEA1, EFHD1, CXCL8, AHNAK, ANGPT2, FGA, CHI3L2, BEX1, PLCE1, KRT14, KLF6, VSNL1, PALLD, SELENOP, RALBP1, ANK2, RGS5, SRPX, VWF, EGR2, FOXO1, SSX1, NOTCH3,
SLC35G2, NRCAM, TMEM176B, RAB11FIP1, TSPAN7, SERPINA5, JUNB, ATP6V1C1, CDH5, STC1, CLDND1, COL14A1, LY6D, APOLD1, ABHD3, MCM2, GPM6B, MEX3C, PPP1R15A, ASCL1, NEAT1, KLF2, GBA1LP, PDGFRA, FXR1,
SERPINB2, ENPP2, GLUL, PRDX1, PLPP3, STMN2, SPARCL1, IL1R2, SYBU, EDNRB, FGG, ELMO1, CNOT4, FGB, ZNF281, GPC3, DKK1, CDKN1A, MTUS1, SNAP25, PNISR, LAMA2, ADAMTS5, PEG10, ZIC1,
PTCH1, CHIC2, DLK1, IFI27, ZMIZ1, SERPINB1, F13A1, CD93, AHCYL2, ABLIM1, MXRA5, SLC1A3, KLHL24, TWIST1, BMP2, ABAT, SWAP70, ELF1, SPRR2B, APOA2, MAL, KRT16, ANGPT1, TOX, SELE,
CHAC1, TCF4, P4HA2, KLF9, HMOX1, GLDC, CSRP2, CCNG2, KLK10, MEN1, CLDN7, HEATR1, HSPB1, RIMS3, LDB2, AKR1B10, IL1RN, RRAGD, FCGBP, HOMER1, ASAP2, OLFML2A, CAST, HSD17B2, ABCG2,
SPRY1, MPPED2, RAB25, OPHN1, DHRS2, TTC17, PCDH17, PMP2, MAFB, PCDH9, CLCA4, CD55, RCBTB1, SYNE3, ADA, GABRP, NES, DOCK9, PRSS12, ZFP36L2, ARHGEF6, CEBPG, WEE1, ALB, FRS2,
GATM, EXOC7, WSB2, IQGAP2, OLFML2B, CDH1, ZNF165, FGF9, PBX3, DAAM1, NID2, ZNF83, GAB2, SAV1, HMBOX1, WDR19, ZFP36, KYNU, LRRFIP1, TPPP3, JMJD1C, TENT5A, CH25H, NCK1, IL6,
TMEM176A, CALCA, AKAP12, ZMAT3, YES1, GULP1, AZIN1, AFF1, MAFF, IRF6, RSRC2, VAMP1, SERPINB3, ENOPH1, SPRR3, IRS2, GASK1B, MVP, CFAP20, SYT17, TTR, AGAP1, DUSP10, PLXND1, F2RL1,
ABCA8, KLF7, PCSK5, SLPI, RTCA, TAOK3, MXI1, MECOM, TSC22D2, EIF1AY, ITSN2, ADGRL4, FBXL12, ATF4, CLEC3B, TP53I3, LAMA4, CD14, KRT15, FAM110B, IGFBP5, MAGEA4, FABP7, SLC18A1
